CPC015 MCF7 24H-sulconazole nitrate-10.0
Homo sapiens, Enrichr library LINCS L1000 Chem Pert

Set type: genes differentially expressed after treatment with a drug or compound
Resource: https://clue.io/

Up-regulated or higher (51):
AOX1, PTK2B, BATF, RRP8, CRB1, ERLIN1, ASRGL1, BCAT2, PACSIN3, PROS1, CEP76, BHLHE40, SMNDC1, FAM13B, NAXD, ADH5, TRIM13, ASB4, H2BC8, CPNE3, CACYBP, ALMS1, IFI44L, B9D2, CDHR1,
SNCA, CREB1, NMT1, ITGA8, USP14, BTBD7, CNOT3, AMZ2, APOE, CDKN2A, GREM2, CMPK1, SLC27A3, CASP10, ATN1, AURKA, STK10, NPR2, CCL25, ADCY2, GAR1, AKAP13, COLEC12, GRID2, CYP2W1,
CCL18

Down-regulated or lower (22):
- NR4A3 (nuclear receptor subfamily 4 group A member 3)
- EDA2R (ectodysplasin A2 receptor)
- WSB2 (WD repeat and SOCS box containing 2)
- YIF1B (Yip1 interacting factor homolog B, membrane trafficking protein)
- DUT (deoxyuridine triphosphatase)
- SSTR3 (somatostatin receptor 3)
- PRPF18 (pre-mRNA processing factor 18)
- ANKRA2 (ankyrin repeat family A member 2)
- RPL18 (ribosomal protein L18)
- SOX11 (SRY-box transcription factor 11)
- PTPN21 (protein tyrosine phosphatase non-receptor type 21)
- PLXNA1 (plexin A1)
- PKLR (pyruvate kinase L/R)
- RGS5 (regulator of G protein signaling 5)
- SIKE1 (suppressor of IKBKE 1)
- BTD (biotinidase)
- BAD (BCL2 associated agonist of cell death)
- MYDGF (myeloid derived growth factor)
- AMD1 (adenosylmethionine decarboxylase 1)
- DCAF11 (DDB1 and CUL4 associated factor 11)
- ARHGAP35 (Rho GTPase activating protein 35)
- WNT7A (Wnt family member 7A)
